Zopiclone-414 mg/kg in Water-Rat-Liver-1d
Rattus norvegicus, Enrichr library DrugMatrix

Set type: genes differentially expressed in rat or human cells and tissues after a compound
Resource: https://ntp.niehs.nih.gov/drugmatrix/

Up-regulated or higher (288):
Aadat, Abcb6, Abcc2, Acaa1b, Acox1, Acsl4, Acss2, Adhfe1, Adi1, Agxt2, Ak2, Akap4, Akr1c14, Akr1d1, Akr7a3, Akt2, Alas1, Alb, Aldh3a2, Aldh6a1, Amfr, Aox1, Apoa2, Apoe, Arf4,
As3mt, Asgr1, Tat, Atp5f1a, Atp5f1c, Atp5mf, Azgp1, Bag3, Bcap31, Bri3, C10h5orf15, C3, Ca5a, Ccs, Cct2, Cdip1, Cdv3l1, Cebpa, Cept1, CES5, Chchd3, Chmp5, Chpt1, Churc1, Cldn3,
Clk4, Clta, Cltc, Commd5, Cops9, Cox7b, Cp, Creg1, Csad, Cyb5a, Cyp1a2, Cyp2c6, Cyp2e1, Cyp3a18, Cyp3a23-3a1, Cyp3a9, Cyp4f6, Cyp51, Cyp7a1, Cyp8b1, Dcxr, Ddc, Ddx42, Decr1, Dennd5a,
Depp1, Dgat2, Dhtkd1, Diaph1, Dmgdh, Dpyd, Dpys, Dstn, Ebp, Ebpl, Ece1, Eci3, Ehd1, Ei24, Eif3h, Emc3, Ephx1, Erlin1, Esd, Etfb, Ethe1, Fabp1, Fads1, Fam162a, Fetub,
Fmo3, Fmo5, Gabarap, Gc, Gcgr, Gch1, Gchfr, Gck, Gclc, Gclm, Gls2, Glul, Glyatl2, Grpel1, Gsr, Gsta2, Gstm1, Gsta3, Gys2, Haao, Hacl1, Hadh, Hdip1, Herpud1, Hexa, Hmgb1,
Hmgcr, Hmgcs1, Hnrnpm, Hsd17b10, Hsd17b2, Hsd17b6, HSD3B, Hspa5, Hspa8, Hspb8, Hspe1, Icam1, Idi1, Ifrd1, Ilk, Jade1, Klf15, Klkb1, Kmo, Krcc1, Larp4b, Lcat, Lgals8, Lipc, LOC120101643,
Lonp1, Lrp11, Luc7l2, Lyplal1, Mbl1, Mfsd2a, Mgat4b, Mpnd, Mpst, Msmo1, Mtarc2, Mtss1, Mvd, Ndfip1, Ndufa5, Ndufb5, Ndufb7, Ndufv2, Ninj1, Nit2, Nploc4, Nqo1, Nr0b2, Nr1d2, Nr1h4,
Nsdhl, Nudt4, Nupr1, Os9, Pacc1, Park7, Pbld1, Pcbp1, Pck1, Pcyt2, Pdcd6, Pfdn2, Pgrmc1, Phb2, Pigr, Pitrm1, Plaat3, Plin3, Plpbp, Pon2, Ppcs, Ppif, Prdx1, Psma1, Psma2,
Psma4, Psmb4, Psmb7, Psmd2, Ptcd3, Pxmp2, Rab5if, Ran, Rbis, Rbp1, Reep6, Retreg1, Retsat, Rfc1, RGD1564906, RGD1565157, RGD1565889, Rida, Rnase4, Rnasek, Rnf130, Rpl10, Rpl23, Rpl39, Rps20,
Rps6, Rps7-ps20, Rps8, Rpsa, Sc5d, Scp2, Sdhd, Sds, Selenbp1, Serpina10, Slc10a1, Slc22a1, Slc22a18, Slc27a2, Slc2a2, Slc35e3, Slc38a3, Slc38a4, Slc46a1, Slc6a13, Snrnp25, Snrpel1, Sod1, Sorbs1, Stard10,
Stard7, Stbd1, Stradb, Sts, Sult1a1, Sult2a1, Tcp1, Tgoln2, Tm4sf4, Tm9sf2, Tmed9, Tmem150a, Tmem183a, Tmem205, Tmem97, Tpt1, Tram1, Tsku, Txn1, Ubl3, Ubqln1, Ufsp2, Ugdh, Ugp2, UGT1A6,
Ugt2b15, Ung, Upb1, Uqcrh, Vdac3, Vegfa, Wbp1l, Wsb2, Xylb, Zfand6, Zfp36, Zfp598

Down-regulated or lower (312):
Abcb11, Abcc6, Abhd8, Abi1, Acaa2, Acadl, Acadvl, Acat1, Acsl1, Acta2, Adh1c, Adipor2, Adora3, Adra2b, Aif1, Aifm1, Akr1a1, Alas2, Ang, Apcs, Apoa1, Apoc1, Arhgef19, Asic3, Atp1b1,
Atp5f1d, Atp5mc3, Atp5pb, Atp5po, Avpr1a, Baat, Babam2, Bach1, Banf1, Bckdhb, Bmal1, Bsg, C18h18orf32, C1qa, C1qb, C1qbp, C1qc, C4bpa, C5l1, C9, Ca3, Cadps2, Capn15, Carhsp1, Ccl6,
Cd302, Cd63, Cd74, Cdc42, Cdc50a, Cdkn1a, Cdo1, Cela1, Ces1c, Chst10, Cideb, Clec4f, Clic2, Clpx, Clu, Cmtr1, Comt, Copb2, Cope, Cox5a, Cpb2, Cpq, Csrp1, Ctsf, Cuta,
Cxcl12, Cxxc5, Cycs, Cyp2c11, Cyp2c22, Cyp2f4, Dapk1, Dexi, Dhrs1, Dio1, Dlc1, Dnajc3, Dnase1l3, Dnpep, Dus1l, Dusp2, Echs1, Eef1b2, Eif2s1, Eif5, Enpp1, Fabp7, Fbp1, Fbxo9, Fcgrt,
Fcna, Fgb, Fkbp11, Fmo1, G0s2, G6pc1, Gamt, Gbe1, Gckr, Gda, Ghdc, Gk, Glod5, Gnmt, Grhpr, Gusb, H1f0, Hao2, Helz2, Hmga2, Hmgn1, Hp, Hspb3, Ibsp, Inhbe,
Irf7, Isca2, Itih3, Itih4, Itm2c, Itpa, Katnbl1, Kcna2, Khk, Pnp, Kmt2b, Kynu, Lage3, Lamtor1, Laptm4b, Ldha, Ldhal1, Lgals3bp, Lias, Litaf, Lman1, LOC100910973, LOC302085, Lrp1, Lypla2,
Map2k5, Mat1a, Mcee, Med1, Mgat2, Mgat3, Mgst1, Mmp2, Mogs, Mpc1, Mrpl15, Mrpl17, Mrpl32, Mrps16, Mrps23, Mrps33, Mrps35, Mrps5, Mrps7, Msrb1, Mst1, Nae1, Naxd, Naxe, Ndufb11,
Ndufb8, Ndufs7, Nedd8, Nfe2l2, Nlgn2, Notch2, Nptxr, Nr1h3, Nrep, Nt5e, Nubp1, Oas1k, Orm1, Otc, P4hb, Pabir1, Parp16, Pccb, Pdia5, Pecr, Perp, Pfkfb1, Pgap6, Pgk1, Pitpnb,
Pkdcc, Pklr, Plac8, Plg, Plpp3, Plrg1, Pmvk, Pnrc1, Pon1, Ppa1, Ppp1r3c, Prdx2, Prdx4, Prkd3, Prodh2, Prph, Psma6, Psmb10, Psme1, Psmg1, Pttg1ip, Puf60, Qprt, Rab38, Rarres2,
RGD1309362, RGD1561181, Rnf10, Rnf8, Rnls, Rpl6, Rps10, Rps11, Rps15, Rps17, Rps19, Rps3a, Rrp7a, RT1-Da, S100a16, Sar1b, Scn4a, Sdhb, Sec22b, Selenof, Selenop, Sephs2, Serp1, Serpina3c, Serpina3m,
Serpina3n, Serpind1, Serping1, Serpini2, Sert1, Shmt2, Sigmar1, Slc16a1, Slc19a2, Slc22a7, Slc34a2, Slc66a2, Slpi, Smad5, Snw1, Sparc, Spp2, Srd5a1, Ssr2, St3gal6, Stac3, Stmn1, Stt3b, Sub1, SULT1C1,
Sult1e1, Sumo3, Tacr1, Tbca, Timm23, Timm8a1, Tln2, Tmbim6, Tmed7, Tmem126a, Tmem176a, Tmem256, Tmem50a, Tsc22d1, Ttc1, Ttc13, Ttn, Tuba1b, Tubb4b, Tyrobp, Ube2b, Ubl4a, Uqcc2, Urah, Urod,
Use1, Usp18, Uxt, Vamp4, Vdac2, Vps29, Vps51, Wfdc2, Yipf1, Zfhx4, Zfp36l1, Znrf1
